# MCF7 AG-490 1ΜM 24H

Organism: Homo sapiens
Source: Enrichr library Sciplex Drug Perturbation Signatures 2025
Set type: genes differentially expressed after treatment with a drug or compound
Resource: https://jaspar.elixir.no/

Up-regulated or higher (498):
PIAS1, WDR4, MPP2, SLC4A7, TOM1L2, GAB2, TCF12, OTUD7B, UBL4A, TACC2, PSMD1, UBC, SDC4, ANAPC5, ANKRD12, DIP2B, CALM1, PUM2, LRBA, CTSB, CCNI, HOMER2, RAB11FIP1, ARF1, RPRD1A,
FAM107B, AURKAIP1, HELZ, SRSF3, THOC2, R3HDM1, ATAD2B, NFE2L2, PAIP2, PSMB4, ANKRD17, DDX6, LRRC58, SEL1L, INO80, VPS54, YWHAB, MGA, PI4KB, ACD, PRKAR1A, FAM168A, ZNF652, TSC22D2, ARHGAP10,
ZNRF1, DENND1A, APP, FARP1, USP48, EIF3I, SLMAP, LARP4, SS18L1, MBD5, ABHD2, SPOP, ADAT1, WAC, RAB3D, SLC12A2, PTPN12, ICE2, PBX1, GTF2I, EPHB4, PFN1, WWOX, PSMD6, MAGI3,
POMP, EFR3B, ARID5B, VAV3, UPF3B, JAK2, RPS20, RPL5, BCCIP, GINM1, RALA, PACS1, CFAP97D1, PIK3C2A, SNX6, SKP1, TGOLN2, PPP2CB, EEIG2, ERBIN, GOLGB1, COX5A, RSL1D1, EIF5B, RAB11FIP3,
ANXA2, SIPA1L3, HSPA8, TDRD7, HIVEP3, PLOD3, SFXN1, TADA3, VEZT, TNRC6A, EPS8L2, TKT, MYO10, GLRA3, SACK1B, RALGAPA2, ELAPOR1, TOGARAM1, RNF19A, ATN1, RPS28, R3HDM2, FLNB, EIF3K, PGR,
FNDC3B, EIF4ENIF1, KNOP1, FANCM, COG7, ZFAND3, MED13, ABCA2, CDPF1, SETD2, MRTFA, PHACTR2, INTS6, PIGU, PHTF2, CDK13, PSMB2, GPAA1, ATP1B1, ABCC5, EPB41, TAGLN2, RAP1A, SEC31A, ARF3,
CAPZB, BFAR, PTPN13, ST14, RBM19, TINCR, MTSS1, DNMT3A, EEIG1, ATP6AP2, KDM4B, KIAA0825, ST8SIA6, WIPI2, ATXN7, VCP, UGDH, KRT19, CLASP1, CASK, ELP6, GMPS, MED12, TMSB10, MRPL13,
GOLPH3, ZNF106, LARGE1, RBM6, ROBO1, SMG1, KIAA1958, SND1, RPLP0, SPINT2, THSD4, AKAP13, VPS72, PLEKHB2, PPP1R13B, THADA, H2AZ1, EIF4G3, HDLBP, RPL29, CYBA, ATF7IP, BMPR1A, SUCO, DIAPH2,
KRT8, ZNF407, RNGTT, TPST1, CCND3, RPL13A, TOP2A, KTN1, ZNF706, CEP128, SIRT1, AKAP8L, GNGT1, ATP11A, OSBPL9, CLU, RALGAPA1, CD63, NUCKS1, ELL, PRKCE, PRPF8, WDR59, ABHD11, HS6ST3,
HIF1A, CNKSR3, BIRC6, PIK3CB, GALNT15, ERBB4, RSRC1, TTC6, GULP1, ROCK2, PUF60, TUBB, ADARB1, GPR137C, USP9X, PPP2R3A, CDC42, SULF2, MSI2, MDGA2, EXD3, SPAG7, CAPZA1, GLI3, GOLGA3,
TNRC6C, HNRNPC, INVS, LYRM1, SNED1, TASOR2, RBFOX2, RPS15A, NRP1, ABHD17C, XRCC5, VAPB, MRPL3, SUMO2, LNPEP, EPCAM, YWHAE, SMURF1, ECI1, N4BP2L2, SERINC3, GAPVD1, MYB, ATP5F1D, FBXL19,
INPP4B, ANO10, SNX24, BLTP2, SYAP1, BCAS3, NT5C2, IP6K2, CD81, SMYD3, PLOD2, MAPK10, CMYA5, DENND6A, RBMX, RHOC, SLC2A1, RPL38, RABGAP1L, RPS15, NHP2, WNK1, GSN, CLTC, XIAP,
PRKCSH, DOP1B, UBE2H, ZNFX1, PSMB5, RARA, AAAS, ALCAM, MAP3K1, CDK12, TRIM28, URGCP, MED13L, KLHL8, RHOT1, ANAPC16, PKM, PSMC5, TAOK3, OSBP, ADCY6, SUFU, RHOD, MAPK6, NAAA,
QKI, CMSS1, DDI2, PLXND1, WWP1, ABL2, BCAS1, TUBB4B, PSD4, SAMD1, FBXO9, CLDN4, CAV1, EEF2, RPS6KA3, SIPA1L1, POGZ, AFG2A, KAT6B, KRT80, MYOF, ATP5F1C, VTI1A, SORT1, RGS17,
CORO1B, NCAM2, RSBN1, EIF5, NUCB2, PPFIA1, TTC3, EFR3A, SFXN5, TMCC1, SLC6A14, PRRC2C, POLE, SLC38A2, PCDHB16, ARHGAP5, MAP4K3, CSTPP1, KPNA1, ENO1, DDX5, CYFIP1, MAP2K1, RIGI, CDC42SE1,
ARRB1, BRD4, DNAJC22, CTBP2, PLSCR1, NHSL1, DNMBP, VPS13D, NQO1, OXSR1, S100A10, CNOT4, POM121, UBB, PTPRK, COPB2, STAT1, PARD3B, RPS17, CXXC5, PURA, PTPRG, RGS6, S100A13, SMAD3,
CDKAL1, TMX2, PDS5A, FBXW7, MMUT, ATF7IP2, WASHC4, CYRIB, FUT8, SRRM2, RC3H1, PA2G4, LRFN5, GIGYF2, DOCK5, NRG3, HECTD1, TOB1, CBFA2T3, ELOB, IGFBP4, UBE3C, ATXN3, PAN3, PPP4R3A,
CRYBG1, PBRM1, RACK1, MUC5AC, TIAM1, CBX5, MAZ, ATG12, SPG11, PSMG2, KRT18, BAZ2B, GNB1, ARLN, ITGB6, NIPBL, XKR6, EXOC6, DNAJC13, TASOR, NRAS, ARIH2, CCNB1, ACTN1, GRN,
ZNF786, DCTN2, PSMD2, NPAS3, AFF1, GOLM2, GAPDH, ATP5MC2, MECOM, LARP1, COX7C, MAPK3, MAD1L1, SNRPB, S100PBP, ICA1, COX8A, RPN1, EPS15, RNF115, TRIO, HACD3, ABHD18, YTHDF1, STRN3,
PIGT, FAM120A, MARF1, MLXIP, SPAST, PKIB, GOLGA4, DLG5, DDAH1, FGF13, EEF1A2, NEK8, RET, COL4A5, ABCA5, NXNL2, HERC4, CCNL2, RHBDD3, MAP7, PARK7, HEATR5B, FBXW11

Down-regulated or lower (499):
ABAT, ABHD3, ABL1, ACAP2, ACSL3, ACTG1, ACTR2, ACTR3, ADCY1, ADGRV1, AGO2, AKAP1, AKAP11, AKAP9, ALG8, AMBRA1, ANKRD11, ANKRD50, APBB2, APOD, APPBP2, APRT, ARFGEF2, ARFGEF3, ARHGAP17,
ARHGAP26, ARID4B, ARL6IP1, ARMC9, ARMH3, ARPC2, ASCC2, ASF1B, ASPM, ATAD2, ATG5, ATP1A4, ATP5F1E, ATP6V0E1, ATP6V1A, ATRAID, ATRNL1, ATXN1, ATXN10, ATXN7L1, ATXN7L3B, AUTS2, B4GALT1, BAG6, BCAP29,
BCAS4, BCL2L13, BICD1, BMP7, BMPR2, BPTF, BRD10, BRI3BP, BRIP1, BRK1, BRWD1, BSG, CACNA1C, CACNG4, CADM1, CALCR, CALR, CAMKMT, CAMSAP2, CAND1, CC2D1A, CCDC14, CCDC47, CCDC57, CCND1,
CCSER1, CCT2, CCT7, CDK5RAP2, CDK6, CENPF, CEP350, CEP95, CGGBP1, CHD4, CKAP2, CLSTN2, CMIP, COG5, COG6, COX4I1, COX6C, CPA6, CPEB2, CPSF2, CREB1, CSDE1, CSE1L, CSNK1A1, CTNND2,
CTSD, CUL3, CUX1, CYFIP2, CYP1B1, CYP20A1, DAAM1, DCAF10, DCAF7, DDX27, DENR, DEPTOR, DERL1, DHDDS, DIS3L2, DNA2, DNAJC7, DNASE1L1, DNM2, DOCK7, DPM1, DPP8, DSCAM, DSPP, DYNC1H1,
DYRK1A, EHBP1, EIF2S3, EIF4B, ELOF1, ELP2, EMC3, EMCN, ENOSF1, EPHA4, ERN1, ESR1, ETFA, EVL, EXOC6B, EXPH5, EXT1, EXTL3, EZR, FAM120B, FAM193A, FAM20B, FANCC, FASTKD4, FBXL18,
FBXO11, FKBP3, FKBP4, FLNA, FNDC3A, FOXK1, FOXP1, FUBP1, FZR1, GALNT6, GCN1, GDI2, GEMIN5, GFRA1, GGA2, GINS1, GPATCH8, GPC6, GREB1, GSE1, GSK3B, H1-10, H3-3B, HIP1, HLA-A,
HMCN1, HNRNPA1, HNRNPK, HNRNPLL, HS3ST3A1, HSP90B1, HSPB1, HUWE1, IFI27, IFI6, IGF1R, IGFBP5, IGSF1, ILF3, IMMP2L, INTS2, IPO9, IQANK1, IQGAP1, ITGB1, ITGB4, ITPRID2, JAK1, JARID2, KANSL1,
KAT6A, KATNIP, KCNMA1, KDELR2, KDM2B, KDM4C, KDM5B, KDM6A, KHSRP, KLHL22, KMT2C, KMT2E, KMT5B, KPNA2, KPNA4, KPNB1, KRIT1, KSR2, KYNU, LAMP2, LARP4B, LDLR, LDLRAD4, LGALS12, LIMS1,
LPCAT1, LPP, LRMDA, LRP12, LRP1B, LSM14B, LURAP1L, LYPD6B, MAGED2, MALRD1, MAP3K2, MAP4K4, MAPK1, MAPK1IP1L, MARCHF6, MB21D2, MBNL1, MCM7, MDM2, MDN1, MGAT5, MICAL3, MICU2, MIS18BP1, MKI67,
MKLN1, MLEC, MLLT10, MORF4L2, MPHOSPH9, MPP7, MTDH, MTIF2, MUSK, MXD4, MYADM, MYL6, MYO16, MYO6, MYO9A, NCOA2, NCOA3, NDUFS1, NECAB1, NEMP1, NFATC2IP, NFX1, NMD3, NOP58, NR2F2,
NRIP1, NSD1, NSD2, NT5C3A, ODR4, ORAI2, ORC5, P4HB, PABPC1, PAFAH1B1, PALLD, PAPOLA, PARD6B, PAWR, PCDH7, PCLO, PCNX2, PCSK6, PDIA6, PDSS2, PHIP, PICALM, PIP5K1A, PITPNC1, PKN1,
PKP4, PLXDC2, PMEPA1, PNISR, POLR1A, POLR2A, POTEF, PPIB, PPM1D, PPM1G, PPP2R5A, PPP2R5C, PRKCA, PRPF6, PRR11, PRRC2B, PSEN1, PSMB7, PTCD3, PTDSS1, PTK2, PTPN1, PTPN3, RAB10, RAB28,
RAB5A, RABL6, RAD18, RAD51B, RANBP17, RBBP7, RCOR1, REEP3, RERG, REV1, RHEB, RHPN2, RMND1, RNASE3, RNASET2, RNF10, RNF130, RNF216, RPL10A, RPL11, RPL12, RPL15, RPL18, RPL26, RPL28,
RPL3, RPL35A, RPL36, RPL6, RPL7L1, RPRD2, RPS11, RPS2, RPS24, RPS29, RPS6, RPS6KB1, RPS9, RRBP1, RSRP1, RTN4, SACK1H, SAP130, SAPCD2, SBNO1, SCD, SCRN1, SDK1, SEC24C, SEMA3C,
SENP6, SEPTIN6, SERF2, SERINC1, SERPINA3, SETD5, SGCG, SGO1, SHROOM3, SIN3A, SKA2, SKIL, SLC1A5, SLC24A3, SLC38A1, SLC38A10, SLC39A6, SLC43A2, SLC44A2, SLC4A10, SLC7A2, SLF1, SLTM, SMARCC2, SORCS1,
SP3, SPAG9, SPINT1, SPPL2A, SPTBN2, SREBF2, SRGAP2, SRRM1, SRSF4, SSR1, SSR2, STAT6, SVIL, SYNE2, SYPL1, SYT1, TAC4, TANC2, TATDN1, TBC1D16, TBC1D22A, TBCD, TBK1, TCEAL4, TEAD1,
TFDP2, TGFB2, THRB, TLK2, TLN2, TMBIM6, TMEM150C, TMEM164, TMEM184C, TMEM260, TMEM67, TMSB4X, TNPO3, TNRC6B, TP53BP1, TPM4, TPT1, TRA2A, TRIM33, TRIM37, TRIP11, TRPM7, TRRAP, TSC22D1, TSEN2,
TUBA1B, TUBD1, TXN2, TXNIP, TYK2, UBE2D2, UBE2D3, UBE2E2, UBE2Q2, UBE2R2, UBR2, UBTF, UBXN7, ULK1, UPF2, URI1, USP24, USP32, USP34, UTP20, UTRN, UVRAG, VASP, VCL, VKORC1L1,
VMP1, VPS26A, VTA1, WASF2, WDR20, WRN, XPO1, XPO7, XXYLT1, YARS1, YLPM1, ZC3H8, ZFHX3, ZFP36L1, ZMYM2, ZMYND8, ZNF254, ZNF397, ZNF518A, ZNF875, ZNRF3, ZRANB3, ZYG11B, ZZZ3
